# Ptbp2 Network Communication Spermatogenesis GSE79105 1

Organism: Mus musculus
Source: Enrichr library RNAseq Automatic GEO Signatures Mouse
Set type: genes differentially expressed between conditions of a GEO RNA-seq study

Up-regulated or higher (249):
Taf1d, H3c4, Zmynd8, Heyl, Abat, Slc7a5, Larp7-ps, Ice1, Abcg1, Map1b, Mall, Arl5c, Pim3, Raf1, Pnldc1, Gm15529, Cirbp, Tpm4, Scgb2b23-ps, Arhgef1, Plxnd1, Camk2d, Ehd3, Hoxc10, Romo1,
Madcam1, H2af-ps2, Dhx36, Sned1, Aga, H2bc7, Usp5, Rcn1, Usp40, Upf1, H2ax, Chd1, Mief2, Macroh2a1, Gm15988, Kcnj1, Rtl8a, Arhgef17, Rilpl1, Obsl1, Cx3cl1, H2-Ab1, Mrc1, H2ac10, Gm5920,
Nat2, Tab1, Gm14567, Madd, Gvin3, Rpl34-ps1, Mkrn3, 4930503E14Rik, Blmh, Fcrl1, Ctss, Gm8011, Gm20422, Fcgr1, Gm7995, Pofut1, Atp2a3, Klc1, Rarres1, Kansl2, Med23, Trpc6, Gm28118, Efr3b, Nmi,
Rnps1, Cebpa, Flii, Mims2, Fthl17-ps3, Pcdh7, Numa1, Kalrn, Ppp1r16b, Erdr1x, Arsj, Dzip3, Myh4, Ube2e3, Brd1, Pole4, H2-Eb1, Rpl10a-ps1, Ebf1, Paip1, Cpsf7, Lpcat2, Hsd3b1, H2-Aa, Tmem181a,
Hoxd9, Kif26a, Hmga1, Ccr2, Gm3371, Gm15725, Mfge8, Mpeg1, Gm5930, Foxc1, Mllt6, Ccl24, Eva1b, Irf2bp1, Rrs1, Plod3, Edem2, Ampd2, Col5a3, F13a1, Vat1l, Igfbp3, Wfdc17, Stx16, Asah1,
Hnrnpa0, Gm10146, Man2b1, Rps3a2, Wsb2, Rasd1, H2bc1, GM10491, Insig1, Fbrsl1, Rchy1, Tchh, B3galnt1, Sfswap, Kcnh3, Cyp4v3, Frmpd1, Kcna7, Sparc, Cbr3, Arln, Tstd2, Tpst2, Coro1a, Lsm14b,
Mrps9, Rgs5, Ehd4, Etv5, Myh9, Col13a1, Scgb1b23-ps, Cd74, Gm9732, Cacnb4, BC067074, Slc7a2, Adh1, Thap12, Gm13341, Ptprc, H3c7, Ercc2, Pou2f2, Hao2, Ksr1, Csnk1g3, Espn, Rnf145, Ear2,
Prpsap2, Gask1a, Fadd, Ctsw, Htra1, Gm7418, Csf1r, Sun2, GM20388, Snx9, Ntng1, Gcgr, Lhx9, Cdc42bpb, Tom1l2, Cd300c2, Clta, Plek, Avpr1a, Klhl6, U2af2, Pld4, Abca1, Gm28900, Tcaf1,
Myo9b, Serinc5, Lyz2, Gm28438, Ctsc, Emc1, Stab1, Snrnp40, Msmo1, Nol3, Patl2, Dchs2, En2, Lbr, Ptma-ps1, Ankrd39, Mpp1, Hira, Rps3a3, Rasl11a, Bbs2, Rcc2, H2ac25, Rnf8, Tacc1,
Dynlt1-ps1, Capza1-ps1, Pigs, Rpl34-ps2, Stard8, Ccdc61, Acsbg1, Phf19, C130074G19Rik, Trmt112-ps2, 4930426L09Rik, Fcgrt, Rap2c, Arhgdia, Srrt, Zfp770, Rnd3, 5330438D12Rik, Maf, Arhgef25, Tnfrsf12a, Hmg20a, Cxcl14, Cyp46a1

Down-regulated or lower (250):
Gm20813, Akap1, Slc1a2, Gm17654, Agpat2, Coro2a, Tmc7, Ano2, Fam110a, Gm28990, Nutm1, Tppp2, Adam30, Adig, Rftn2, 9530002B09Rik, Gm21832, Cdyl, Arhgef2, Hecw1, Smpd3, Gm28958, Gm7332, 4930448K20Rik, Zc2hc1b,
Ccdc187, Noxred1, Gm20816, Gm4922, Lhx2, Scgn, Clip4, Faiml, 2810408A11Rik, Glt6d1, Gpr15, Tmem144, Dynlt5, Ces1a, Asb9, Acp4, Fhdc1, Gm20821, Cst8, Prss52, Amotl1, Tex52, Fam187b, Ccdc169, Smok3b,
Csrnp3, Gm4994, Slc66a2, Tesk2, Cimip3, Mcub, Gm20777, Ly6g6c, Nrm, Dusp22, Gm9, Tmem178b, Asb17, Gm7732, Fam3b, 1700001K19Rik, Tex54, Garin5a, Hdac11, Dgkh, Zfp458, Hemgn, Mtnap1, Gm21922, Eno1b,
4930529C04Rik, B4galnt3, Atp10a, Frey1, Aptx, Mfap3l, 1700122O11Rik, 4933402D24Rik, Pip5kl1, Morn5, C87436, Col22a1, Tex44, Otub2, Igsf9, Ttll9, Dnajb7, Ccdc159, Apol7c, Bex6, Rffl, P2rx3, Rhbdd1, Trim17, Kif2c,
Pex5l, Rpl34, Lrrc43, Tulp2, Iqgap1, Klk1b9, Adam32, Camk4, Pmis2, Ankrd42, Spata31d1d, Prr9, Gm136, Gm11383, Spmip2, Pwwp2b, Rec8, Dzip1, Usp50, Nckap1l, Osbpl10, Zfp759, Ccnd3, Hspa1l, Actg2,
Mgat4f, Plbd1, Ttc24, Tor1aip1, Usp25, Tmem82, Gm14150, Vmn2r7, Matcap1, 4933402N03Rik, Ak1, Ccdc91, Cdc14a, Chn2, Clpb, Prss51, Dynll2, Spmip4, Fam220a, Btbd16, Rbms1, Acte1, Abhd16b, Plb1, Gm36891,
Rab3il1, Clip1, Tmod1, Smad6, Gm5901, Or14j5, Gm21497, Ptprj, Spata25, Fbxo2, Tmem81, Klrb1, Or5h22, Acsl1, Sgf29, Ankrd9, Dap, Dyrk4, Trim66, Nectin4, Gm5929, Cfap52, Dgat2, 4930523C07Rik, mt-Nd3,
Septin4, Dpysl3, Trp53tg5, Slfnl1, 4930533K18Rik, Riiad1, Cd109, Slc36a3, Tssk6, Cfap96, Adam4, Unc45b, Adamtsl3, Btbd35f16, 1700031M16Rik, Gm29249, Gpd2, Tuba4a, Arhgap19, Vav3, Ccdc202, Smap1, Adam1a, Gm20927, Tmod2,
Dnaja4, Olfml3, Lrrc8b, Gm21853, Ttll10, Lmnb2, Pde1a, Lrrc69, Spata31e2, Adra1d, Ace, Adtrp, Gm21868, Ell2, Gm20831, Ccdc179, Calr3, Ica1, Slc25a41, Tln2, Pkd1l3, Spata2l, Gm18180, Plekha6, Rbm43,
Grip1, Ccdc200, Gata3un, Pknox2, Ap3s1-ps2, Spmip8, Capza1, Irf6, Limch1, Larp6, Cimip2a, Pnma8b, Prss55, Gm21875, Wbp2nl, Dpy30, Fndc8, Cdk5rap2, Ank2, Fat3, Gm21855, Heatr9, Gm20814, Spmip1, Spata31d1b

Study: GSE79105
